# Thymol_COLO 205

Organism: Homo sapiens
Source: Harmonizome dataset Tahoe Therapeutics Tahoe 100M Perturbation Atlas
Set type: drug perturbation
Association: gene-drug perturbation associations by differential expression of gene following drug perturbation
Measurement: gene expression by RNA-seq

Thymol perturbation in COLO 205 cell line (Tahoe Therapeutics)

Increased expression (100):
- LRCH1 (leucine rich repeats and calponin homology domain containing 1)
- B4GALT5 (beta-1,4-galactosyltransferase 5)
- ZMYND8 (zinc finger MYND-type containing 8)
- SPTBN1 (spectrin beta, non-erythrocytic 1)
- RUNX1 (RUNX family transcription factor 1)
- UBR2 (ubiquitin protein ligase E3 component n-recognin 2)
- SLC12A2 (solute carrier family 12 member 2)
- EXT1 (exostosin glycosyltransferase 1)
- RHOBTB3 (Rho related BTB domain containing 3)
- AOPEP (aminopeptidase O (putative))
- GCLC (glutamate-cysteine ligase catalytic subunit)
- ELF3 (E74 like ETS transcription factor 3)
- SPATS2L (spermatogenesis associated serine rich 2 like)
- ABHD2 (abhydrolase domain containing 2, acylglycerol lipase)
- RNF149 (ring finger protein 149)
- LMO7 (LIM domain 7)
- TXNRD1 (thioredoxin reductase 1)
- TSC22D1 (TSC22 domain family member 1)
- RNF43 (ring finger protein 43)
- PTBP3 (polypyrimidine tract binding protein 3)
- MGAT5 (alpha-1,6-mannosylglycoprotein 6-beta-N-acetylglucosaminyltransferase)
- TRIM2 (tripartite motif containing 2)
- ITGA6 (integrin subunit alpha 6)
- IFNGR1 (interferon gamma receptor 1)
- KMT2E (lysine methyltransferase 2E (inactive))
- IL20RA (interleukin 20 receptor subunit alpha)
- ABCA1 (ATP binding cassette subfamily A member 1)
- ANXA4 (annexin A4)
- AHI1 (Abelson helper integration site 1)
- MACC1 (MET transcriptional regulator MACC1)
- FAT1 (FAT atypical cadherin 1)
- TMEM51 (transmembrane protein 51)
- NPEPPS (aminopeptidase puromycin sensitive)
- SNTB1 (syntrophin beta 1)
- BICRAL (BICRA like chromatin remodeling complex associated protein)
- SIPA1L2 (signal induced proliferation associated 1 like 2)
- MYO1E (myosin IE)
- ERC2 (ELKS/RAB6-interacting/CAST family member 2)
- XPO1 (exportin 1)
- ALCAM (activated leukocyte cell adhesion molecule)
- P4HA1 (prolyl 4-hydroxylase subunit alpha 1)
- DHRS3 (dehydrogenase/reductase 3)
- TBL1XR1 (TBL1X/Y related 1)
- PHF3 (PHD finger protein 3)
- TMC5 (transmembrane channel like 5)
- AFF1 (ALF transcription elongation factor 1)
- FTH1 (ferritin heavy chain 1)
- NRIP1 (nuclear receptor interacting protein 1)
- MYO10 (myosin X)
- PRSS3 (serine protease 3)
- ARGLU1 (arginine and glutamate rich 1)
- TXNIP (thioredoxin interacting protein)
- KLF5 (KLF transcription factor 5)
- DUSP16 (dual specificity phosphatase 16)
- CHST15 (carbohydrate sulfotransferase 15)
- PPARG (peroxisome proliferator activated receptor gamma)
- SAMD12 (sterile alpha motif domain containing 12)
- ATP2C2 (ATPase secretory pathway Ca2+ transporting 2)
- CSNK1A1 (casein kinase 1 alpha 1)
- MAN1A1 (mannosidase alpha class 1A member 1)
- MEIS2 (Meis homeobox 2)
- TMPRSS4 (transmembrane serine protease 4)
- CTNND1 (catenin delta 1)
- SH3PXD2A (SH3 and PX domains 2A)
- BACE2 (beta-secretase 2)
- ETV6 (ETS variant transcription factor 6)
- DENND4C (DENN domain containing 4C)
- RBM47 (RNA binding motif protein 47)
- PDIA3 (protein disulfide isomerase family A member 3)
- CREB3L2 (cAMP responsive element binding protein 3 like 2)
- ARHGAP12 (Rho GTPase activating protein 12)
- SCD (stearoyl-CoA desaturase)
- RPS6KA3 (ribosomal protein S6 kinase A3)
- IGF2BP2 (insulin like growth factor 2 mRNA binding protein 2)
- LRBA (LPS responsive beige-like anchor protein)
- PLS1 (plastin 1)
- TOX3 (TOX high mobility group box family member 3)
- RREB1 (ras responsive element binding protein 1)
- CMPK1 (cytidine/uridine monophosphate kinase 1)
- UBAC2 (UBA domain containing 2)
- RASSF6 (Ras association domain family member 6)
- SPG11 (SPG11 vesicle trafficking associated, spatacsin)
- ESYT2 (extended synaptotagmin 2)
- GCC2 (GRIP and coiled-coil domain containing 2)
- PPP1CB (protein phosphatase 1 catalytic subunit beta)
- CEP350 (centrosomal protein 350)
- EHF (ETS homologous factor)
- TPR (translocated promoter region, nuclear basket protein)
- MATR3 (matrin 3)
- MAP3K20 (mitogen-activated protein kinase kinase kinase 20)
- MAP3K5 (mitogen-activated protein kinase kinase kinase 5)
- YWHAZ (tyrosine 3-monooxygenase/tryptophan 5-monooxygenase activation protein zeta)
- ATP8B1 (ATPase phospholipid transporting 8B1)
- ARFGEF1 (ARF guanine nucleotide exchange factor 1)
- FNDC3A (fibronectin type III domain containing 3A)
- MEF2A (myocyte enhancer factor 2A)
- PARP4 (poly(ADP-ribose) polymerase family member 4)
- PUM2 (pumilio RNA binding family member 2)
- CLCN3 (Cl-/H+ antiporter 3)
- ATP10B (ATPase phospholipid transporting 10B (putative))

Decreased expression (100):
- TPT1 (tumor protein, translationally-controlled 1)
- VCL (vinculin)
- INTS6 (integrator complex subunit 6)
- EGR1 (early growth response 1)
- RIGI (RNA sensor RIG-I)
- LYZ (lysozyme)
- STAT1 (signal transducer and activator of transcription 1)
- EPSTI1 (epithelial stromal interaction 1)
- SP100 (SP100 nuclear body protein)
- RSAD2 (radical S-adenosyl methionine domain containing 2)
- PTMA (prothymosin alpha)
- RNF213 (ring finger protein 213)
- RAB7A (RAB7A, member RAS oncogene family)
- AREG (amphiregulin)
- GMDS (GDP-mannose 4,6-dehydratase)
- TMSB10 (thymosin beta 10)
- PLSCR1 (phospholipid scramblase 1)
- IFI6 (interferon alpha inducible protein 6)
- ANKRD10 (ankyrin repeat domain 10)
- EZR (ezrin)
- PLSCR2 (phospholipid scramblase 2)
- CYP3A5 (cytochrome P450 family 3 subfamily A member 5)
- MX2 (MX dynamin like GTPase 2)
- TSHZ2 (teashirt zinc finger homeobox 2)
- TM4SF19 (transmembrane 4 L six family member 19)
- MX1 (MX dynamin like GTPase 1)
- NPSR1 (neuropeptide S receptor 1)
- IFIT3 (interferon induced protein with tetratricopeptide repeats 3)
- JUN (Jun proto-oncogene, AP-1 transcription factor subunit)
- ZSWIM6 (zinc finger SWIM-type containing 6)
- ANXA2 (annexin A2)
- PLA2G2A (phospholipase A2 group IIA)
- PMP22 (peripheral myelin protein 22)
- MCL1 (MCL1 apoptosis regulator, BCL2 family member)
- RABGAP1L (RAB GTPase activating protein 1 like)
- C6orf132 (chromosome 6 open reading frame 132)
- TUFT1 (tuftelin 1)
- RPL35A (ribosomal protein L35a)
- PARP14 (poly(ADP-ribose) polymerase family member 14)
- IFI27 (interferon alpha inducible protein 27)
- CATSPERB (catsper channel auxiliary subunit beta)
- FBXO39 (F-box protein 39)
- MCTP1 (multiple C2 and transmembrane domain containing 1)
- RPS24 (ribosomal protein S24)
- DDX60L (DExD/H-box 60 like)
- NABP1 (nucleic acid binding protein 1)
- TM4SF1 (transmembrane 4 L six family member 1)
- TNS4 (tensin 4)
- FOSL1 (FOS like 1, AP-1 transcription factor subunit)
- ACTG1 (actin gamma 1)
- DDIT3 (DNA damage inducible transcript 3)
- HCN1 (hyperpolarization activated cyclic nucleotide gated potassium channel 1)
- RPS19 (ribosomal protein S19)
- GRIN2B (glutamate ionotropic receptor NMDA type subunit 2B)
- XAF1 (XIAP associated factor 1)
- POTEF (POTE ankyrin domain family member F)
- STAT3 (signal transducer and activator of transcription 3)
- CCNL1 (cyclin L1)
- SLC25A25 (solute carrier family 25 member 25)
- RPL23 (ribosomal protein L23)
- SDC4 (syndecan 4)
- TJP1 (tight junction protein 1)
- APOL6 (apolipoprotein L6)
- SETX (senataxin)
- CMPK2 (cytidine/uridine monophosphate kinase 2)
- SLC16A3 (solute carrier family 16 member 3)
- GOLGB1 (golgin B1)
- OASL (2'-5'-oligoadenylate synthetase like)
- N4BP2L2 (NEDD4 binding protein 2 like 2)
- CTSD (cathepsin D)
- RPL34 (ribosomal protein L34)
- SLC7A1 (solute carrier family 7 member 1)
- ERBIN (erbb2 interacting protein)
- POU2F2 (POU class 2 homeobox 2)
- IFIH1 (interferon induced with helicase C domain 1)
- RPLP0 (ribosomal protein lateral stalk subunit P0)
- KRT18 (keratin 18)
- IFITM3 (interferon induced transmembrane protein 3)
- HLA-C (major histocompatibility complex, class I, C)
- MORF4L2 (mortality factor 4 like 2)
- HLA-B (major histocompatibility complex, class I, B)
- KLF6 (KLF transcription factor 6)
- AP3B1 (adaptor related protein complex 3 subunit beta 1)
- EIF2AK2 (eukaryotic translation initiation factor 2 alpha kinase 2)
- DNAJC15 (DnaJ heat shock protein family (Hsp40) member C15)
- RPL37 (ribosomal protein L37)
- HLA-A (major histocompatibility complex, class I, A)
- UBC (ubiquitin C)
- RPL9 (ribosomal protein L9)
- DNAJC3 (DnaJ heat shock protein family (Hsp40) member C3)
- SERF2 (small EDRK-rich factor 2)
- RPL11 (ribosomal protein L11)
- PERP (p53 apoptosis effector related to PMP22)
- SHB (SH2 domain containing adaptor protein B)
- TMSB4X (thymosin beta 4 X-linked)
- RPLP1 (ribosomal protein lateral stalk subunit P1)
- TUBB4B (tubulin beta 4B class IVb)
- ZCCHC7 (zinc finger CCHC-type containing 7)
- ACTN4 (actinin alpha 4)
- VPS37B (VPS37B subunit of ESCRT-I)
